Organism: Homo sapiens
Source: Harmonizome dataset LINCS L1000 CMAP CRISPR Knockout Consensus Signatures
Set type: gene perturbation
Association: gene-gene associations by differential expression of gene A following perturbation of gene B
Measurement: gene expression by L1000 assay

Increased expression (250):
ASCL1 DCXR CA2 ID4 MT1E PTPRN2 TMEM14A PLA2G2A TSPAN8 GSTA1 CPE MDFIC COMMD10 CHEK2 IMPA2 FGFR3 ME2 TSPAN7 PLSCR4 TFF3 AGT HHEX GSTA4 RHOB ECI2
AKR1B10 SORD NUP37 SPARCL1 HOPX SPC25 COMMD8 RPRD1A ACAT2 DLGAP5 RPA3 XIC RNF167 AK4 TMT1A ACKR3 P2RY14 PRDX2 RPS5 VBP1 ADIRF CEP55 ALDH1A1 POLE2 PPARG
PLP1 CAVIN2 EXOC5 NHERF1 FABP1 MT1F PEX3 ENPP2 ATG5 AQP1 ANXA3 PLPBP CST3 GATM CCNA2 SMC1A ACADM DCPH1 RPS6KA2 F2RL1 CLDND1 ALDH7A1 SELENOW SUB1 DCK
NTRK2 ABLIM1 ABCA8 MOCS2 SNX10 MARCKS CARMIL1 ALDOC CXCL12 PLTP RHOA CDC42 DCTN4 GCH1 ANOS1 FABP5 NRN1 ASH2L OIP5 TSPAN6 CLU FXYD6 VWF FERMT1 NUDT21
MAP7 FHL1 SLC27A2 RGS5 DPYSL3 PRIM1 CANX GCA CHEK1 TMEM135 GEMIN2 CFH IMPA1 ASF1A MAD2L1 SRSF1 GIPC2 FZD6 AURKB SLC16A1 FABP4 FGF13 PTK2 RIDA TXNDC9
TMEM176B PBK PEX2 HSBP1 GATD3 DLAT MRPL39 TCF21 RMND1 ATAD2 CLCA1 BUB1 MRPS28 FAM107A HS3ST1 ERLIN2 GIMAP4 OPHN1 MALL ZMYND11 SLC35A5 HAUS4 ITGA6 VPS72 AKR1C3
PDSS1 ETNPPL FBLN5 IL17RB VPS35 GIMAP5 B3GNT1 C1QBP TGFBR2 KIF1B EFEMP1 PAICS MRPL42 TFF1 CHMP2B ADCY3 TMEM100 SRP72 STOML2 EAPP PTGIS SGPP1 RFC5 SLC4A4 NAE1
PSMD10 SIRT3 DDHD2 HACD3 CASP10 TFDP1 GPC3 UNG BEX1 ADH5 ADD3 H1-10 RCN2 KRT20 ADI1 MT1M ALDH6A1 KIF5C TMEM176A CPVL CENPX HIGD1A MAN1A1 GUCY2C RNASEH2A
PUF60 RALB SLC25A11 NOVA1 MYBPC1 CAV2 C7 ABHD10 NR1H3 ERAP2 ASNSD1 MSH2 PCSK1 CDCA3 CSE1L CHKB THYN1 NMB RAB4A UQCRC2 VCAM1 JPT1 SKIC8 WWTR1 MRPS7
SEPHS1 MTHFD1 MRPL13 FABP7 RASIP1 DLD HSPD1 CYBA FBXO5 RARRES2 UNC13B GRAMD2B RUFY3 OLFM1 TMOD3 FBN1 CFI VAMP5 KLK12 DUOX2 PRKCH IFT52 B3GNT2 XPO7 ANP32E

Decreased expression (250):
GNAS, SSBP2, DEGS1, AMIGO2, NVL, PEG10, ASS1, KDM5D, EIF1AY, S100A8, TGFBI, COG7, IER5, HSPA1A, SLC5A6, APOD, DDX3Y, CYP1B1, SCGB2A1, FTH1, TFPI2, METRN, MMP1, CTSD, PTK2B,
GPNMB, HMOX1, IFI6, POSTN, S100A9, PRPF4, PERP, SCGB2A2, IPO13, GADD45A, TIMM22, RRAGD, ZNF91, MLPH, VEGFA, COL7A1, CST1, PDGFC, ARHGEF18, CHI3L1, SCGB1D2, CST6, GABRP, DNAJB2, ZNF331,
INHBA, VTCN1, WT1, KRT7, AHNAK2, NEAT1, MMP9, PLAAT3, PIEZO1, CRISP3, CHAC1, C5AR1, HTRA1, SEMA3C, TFRC, HLA-DQA1, PTN, LCN2, CTSA, PLXNB2, NUPR1, MX1, MMP7, FGG, MUC16,
INAVA, KRT14, BRD4, TMEM158, RPS4Y1, PLXNA1, MAP9, EYA2, PNMA8A, TNFRSF12A, GSDME, GARS1, FN1, KRT23, SMAD7, TRIB2, GREM1, TGM2, ZMAT3, MVP, ASPN, BTG1, RUNX3, IL1RN, PHLDA2,
YBX3, SLC39A8, SLPI, CKAP4, DSP, CYP4B1, TBC1D8, MCOLN1, PLK2, DUSP10, REXO2, LDOC1, XYLT1, GAPDH, STK38, ISYNA1, IGLL1, ZNF394, COL16A1, LONP1, SPON2, PKD1P1, TSPAN15, AZU1, PROM1,
FZD2, PAX5, DNAJC2, ZNF83, SLC7A5, COL6A3, KYNU, IL7R, LBH, PRAME, PIK3CA, RBCK1, NXN, UCP2, LRRC15, AKR1C2, TUFT1, PGRMC2, ATP1B3, ZFP36L1, ZDHHC7, COCH, TMPRSS4, CLCN7, HBD,
KRT19, MOK, PACSIN2, S100A11, DDRGK1, CDR2L, MMP19, HDAC9, ZSWIM8, SLCO3A1, EGR1, NOTCH1, PDPK1, PRKRIP1, AGRN, ZIC1, USP9Y, ATF3, MUC5B, WDR26, DEPTOR, GPRC5A, INPP4B, ARMC9, POU2AF1,
SLC20A1, GALNT2, ANKRD11, ENAH, COL10A1, MFSD12, GRN, AGAP1, TRAPPC6A, ESF1, MAGEA3, SNAI2, DOHH, CUTA, USP3, GDF15, ITGAM, PRSS8, SKIC2, ANXA1, NEU1, TAP1, BBLN, MITF, RRS1,
TUBA1A, HIRA, NPEPL1, COPG1, LRRFIP1, MORC2, SCPEP1, RHBDF1, TIPARP, ELF5, COL9A2, TPSAB1, KANK1, PGAP6, ATP5F1E, ROBO1, KRT5, LMNA, PLBD1, NPIPB3, MMP13, SOX11, H2BC12, THBS3, CCND3,
LAMB1, GPR87, BRD2, SLC2A6, AKAP9, NPIPA1, HOXC10, MICALL2, KLHL24, MAPKBP1, TIMP1, PRG2, TMX4, FKBP11, EIF5B, TNFRSF10B, IRS2, VGLL4, CEBPB, CSNK1G2, MICAL2, ANXA4, SLC4A2, ACAN, TPM1

Set: LRIG1
leucine-rich repeats and immunoglobulin-like domains 1.  (NCBI Entrez Gene Database, 26018)
Link: https://ncbi.nlm.nih.gov/gene/26018
